GSE164874 5 V 8 PREDNISOLONE HUMAN
Homo sapiens, Enrichr library RummaGEO DrugPerturbations 2025

Study: GSE164874
Set type: genes differentially expressed after treatment with a drug or compound
Resource: https://rummageo.com/

Up-regulated or higher (1112):
ABCB4, ABCC1, ABCD3, ABCG4, ACADVL, ACAP2, ACBD5, ACBD7, ACSM3, ACSS3, ACTG2, ACTL6A, ADA2, ADAM23, ADAMTS18, ADAMTS19, ADAMTS6, ADAR, ADCY2, ADCY4, ADCY5, ADCY6, ADCYAP1, ADD2, ADGRA3,
ADGRB3, ADGRG2, ADGRG6, ADGRL3, ADNP2, AFF2, AFF3, AGTR1, AGTR2, AHCYL2, AKAP8L, AKT3, ALCAM, ALDH1A1, ALKAL1, AMER2, ANGPTL1, ANGPTL2, ANGPTL4, ANKH, ANKRD6, ANKS1B, ANOS1, ANP32E, ANXA3,
ANXA4, AP1G2, AP1S2, APBB1, APBB2, APCDD1, API5, APLP1, APMAP, APOLD1, APPL2, ARAP3, ARCN1, ARFGAP3, ARHGDIG, ARHGEF1, ARHGEF25, ARHGEF40, ARID5B, ARL2BP, ARL6IP1, ARMC9, ARMH4, ARPP19, ARSJ,
ARSK, AS3MT, ASGR1, ASIC1, ASPHD2, ATCAY, ATL3, ATOH1, ATP1B1, ATP2B4, ATP6V1A, ATP9A, ATRN, ATRNL1, AXL, B3GALT1, B3GAT1, B3GLCT, B4GALNT1, B4GALNT4, B4GALT5, B4GALT6, BACH2, BAMBI, BARD1,
BBOX1, BBS2, BDKRB2, BEND4, BET1, BEX2, BEX4, BHLHE41, BMF, BMP4, BMP5, BMPER, BNIP3L, BRSK2, BSDC1, BTBD3, BTG3, BUB1, C12orf75, C14orf132, C1orf198, C1RL, C1S, C3orf70, C5orf15,
C6orf120, C6orf89, CA10, CACHD1, CACNA2D2, CACNB4, CADM1, CADM4, CAMK2N1, CAMTA2, CARMIL1, CARMIL3, CBFB, CBLN2, CCBE1, CCDC136, CCDC184, CCDC24, CCDC74A, CCDC85C, CCL19, CCNB2, CCND1, CD24, CD99L2,
CDC42EP3, CDC50B, CDCA8, CDH15, CDH8, CDK1, CDK2, CDKN1B, CDO1, CDR2, CEBPD, CELSR3, CEMIP2, CENPH, CENPQ, CEP120, CEP85, CERS2, CGB7, CHKB, CHL1, CHMP1B, CHRM2, CHST3, CHSY1,
CLDN23, CLIC1, CLIC6, CLMP, CLSTN1, CLSTN3, CMTM4, CNN1, CNN3, CNTN1, CNTN2, CNTN3, CNTN4, CNTNAP1, CNTNAP3B, COL11A1, COL11A2, COL19A1, COL26A1, COL27A1, COL2A1, COL4A6, COL8A1, COL8A2, COL9A1,
COL9A2, COL9A3, COLEC12, COMTD1, COTL1, CPE, CPED1, CPLX2, CPM, CPNE3, CPT1A, CPT1B, CPXM1, CPXM2, CRABP1, CREB3L2, CREBRF, CRISPLD1, CRY1, CSRP1, CTAGE1, CTNNA2, CTSC, CTSZ, CUX1,
CXADR, CXXC4, CYBRD1, CYP1B1, CYP26B1, CYP4X1, CYTH1, CYTL1, DAAM2, DAB2, DACT1, DACT2, DAPK3, DCAF8, DCC, DCDC1, DDAH1, DDB2, DENND5A, DGKA, DHRS3, DHX40, DIPK2A, DIRAS1, DIXDC1,
DLC1, DLGAP1, DMKN, DNAJC18, DNASE2, DNER, DNPEP, DOCK5, DOK4, DOK6, DPP10, DPPA4, DPY19L1, DPYSL3, DRAM1, DSC3, DSE, DSEL, DSG2, DSPP, DUSP12, DUSP9, EBF2, EBF4, ECRG4,
EDNRA, EFEMP1, EFNB2, EHD3, EIF4E3, ELAPOR2, ELF2, ELOVL4, EMILIN2, EML3, ENC1, ENO2, ENPP2, EOGT, EPB41, EPB41L1, EPHA2, EPHA3, EPHA7, EPPK1, EPS8L2, EPSTI1, ERG, ERLIN1, ERO1B,
ERRFI1, ETNK2, ETS2, EXOC6B, EXT1, EXT2, EXTL2, EZR, F2R, FABP5, FABP7, FAM117B, FAM131B, FAM167A, FAM169A, FAM171B, FAM241B, FAM89A, FAM91A1, FAXC, FAXDC2, FBLN2, FBLN5, FBLN7, FBN3,
FBXL5, FBXL7, FBXO36, FCHO1, FCHSD1, FEM1B, FES, FGD5, FGF12, FGF18, FGFR2, FGFR3, FHIP2A, FHIP2B, FHOD1, FIBIN, FIGNL2, FKBP1B, FLII, FLNB, FLRT2, FMN2, FOS, FOXC1, FOXD1,
FOXN3, FOXP1, FOXP4, FRMD4A, FRMD4B, FRRS1L, FRZB, FSTL1, FUCA1, FZD1, FZD2, FZD8, GABARAPL1, GADD45B, GALNT11, GALNT14, GALNT15, GALNT18, GALT, GARRE1, GASK1B, GCNT1, GDF5, GDF7, GFPT2,
GFRA1, GGH, GJA1, GLCCI1, GLYAT, GM2A, GNA13, GNA14, GNAI1, GNAI3, GNAL, GNAO1, GNB5, GNG7, GOLIM4, GOLPH3, GORASP1, GPC5, GPM6A, GPR107, GPR137B, GPR27, GPRASP1, GPRASP2, GPRIN2,
GREM1, GREP1, GRIA4, GRID1, GRID2, GRIK5, GRIN3A, GULP1, H1-0, H2AJ, H3-3B, HAAO, HACD3, HBP1, HDAC5, HDAC9, HECA, HELZ2, HEPH, HERPUD2, HIBADH, HIP1, HLA-A, HLA-B, HLA-DRB3,
HMGA2, HMGB2, HMGXB4, HOXA10, HOXA5, HOXA9, HOXB7, HOXB9, HOXC6, HOXC8, HOXD1, HOXD10, HOXD3, HR, HS3ST1, HSDL1, HSPA13, ICAM1, ID1, ID2, ID3, ID4, IDS, IER5, IER5L,
IFI30, IFNGR2, IGFBPL1, IGLON5, IGSF10, IGSF3, IL27RA, ILK, INA, INAFM2, INPP5F, INSRR, IQGAP2, IQGAP3, IRAG1, IRF2BP2, IRS2, ISM1, ITGA10, ITGA9, ITGB5, ITGB8, ITM2C, ITPKB, JAKMIP2,
JAZF1, JMY, JOSD1, JPH3, JUN, KANK4, KATNAL1, KAZN, KBTBD7, KCNA1, KCNC3, KCND2, KCNE4, KCNH8, KCNIP1, KCNQ2, KCNQ3, KCNQ4, KCNS1, KCTD1, KCTD20, KCTD8, KDSR, KHDRBS2, KIF20A,
KIF21A, KIF3C, KIF5A, KIF5C, KIFC2, KIRREL1, KLC4, KLF11, KLF9, KLHDC8A, KLHL17, KLHL24, L1CAM, LAMB3, LAMC2, LAMC3, LANCL1, LAPTM4B, LARP6, LATS2, LDLRAD4, LEMD3, LEPROT, LGALS12, LGALSL,
LGI2, LGR5, LGR6, LIX1L, LLGL1, LMF1, LMO3, LMO4, LONP1, LOXL3, LPAR2, LPCAT1, LPCAT4, LPIN2, LRATD1, LRATD2, LRCH2, LRP12, LRP1B, LRRC17, LRRC42, LRRC4B, LRRC55, LRRC8C, LRRTM2,
LRRTM3, LTBP1, LUZP2, LYVE1, LZTFL1, LZTS1, MACROH2A2, MAF, MAGED4, MAML2, MANBA, MAOA, MAP3K1, MAP3K3, MAPK11, MAPRE2, MARCHF8, MARCKS, MARVELD1, MAT2B, MATCAP2, MBNL1, MBNL2, MBTPS1, MCF2L,
MDGA2, MECOM, MEDAG, MEGF9, MEI4, MEIS1, MEIS2, MELTF, METAP2, METRNL, METTL24, MEX3B, MGAT4B, MGAT4C, MGP, MIA, MICALL2, MINK1, MKX, MLEC, MMD, MN1, MNMIP1, MOGAT3, MPP3,
MPP7, MPPED2, MPZL1, MRPS6, MRTFA, MSANTD3-TMEFF1, MSL1, MTA2, MTARC2, MTCL1, MTMR11, MXD1, MYCBP2, MYLIP, MYLK, MYO15B, MYO1D, MYO1E, MYO9B, MYORG, MYRF, MYT1L, NACAD, NALCN, NALF1,
NAP1L2, NAP1L3, NAP1L5, NAPRT, NBR1, NCAM2, NCKAP5, NDE1, NDFIP1, NDNF, NDRG4, NEBL, NECAP2, NEDD9, NEFL, NEO1, NEUROD4, NEXMIF, NFASC, NFATC2, NFATC4, NFKB2, NFKBIZ, NIPAL3, NLGN1,
NLGN2, NLGN4X, NLGN4Y, NLRX1, NMNAT2, NOVA1, NOVA2, NPAS3, NPPB, NPRL2, NPY1R, NR1D2, NR2F1, NREP, NRG3, NRM, NRP2, NSG1, NTRK2, NUAK1, NUB1, NUDT10, NUDT21, NWD2, NYNRIN,
OAF, OGFRL1, OGN, OLFM1, OPTN, OR51T1, ORMDL3, OSBPL10, OSER1, OTUD1, OXR1, P2RX2, P2RX3, P3H4, P4HTM, PAGR1, PALM, PAPSS1, PAQR8, PBX1, PBX3, PCDH10, PCDH11X, PCDH18, PCDH9,
PCDHA4, PCDHB2, PCDHGB4, PCMT1, PCNX2, PCP4, PCSK2, PCSK5, PDCD4, PDCL, PDE4B, PDE9A, PDGFC, PDGFD, PDGFRA, PDGFRB, PDK3, PDZD4, PDZRN4, PELI2, PELO, PERP, PEX11B, PFKP, PGAP4,
PGGHG, PGM1, PGM2L1, PGRMC1, PHACTR2, PHC1, PHF2, PHF21B, PHYHIPL, PICK1, PIDD1, PIEZO2, PIGK, PIM3, PIP4K2C, PITPNM1, PJA2, PKN1, PLCB1, PLCB3, PLCB4, PLCG1, PLCL1, PLEKHA2, PLEKHG1,
PLEKHG4B, PLEKHG5, PLEKHM3, PLOD3, PLPP6, PLVAP, PLXDC2, PNMA3, PNMA8B, PNPLA8, POGLUT2, POLR2M, POU3F2, POU3F3, POU3F4, POU4F2, POU6F2, PPFIA3, PPIC, PPM1H, PPP1R13L, PPP1R26, PPP2R2B, PPP2R5B, PPP3CA,
PPP4R4, PPT1, PRDM16, PRDM6, PRELP, PRICKLE1, PRIMA1, PRKAR2B, PRKCD, PRKCI, PRKD2, PROM1, PROS1, PRR5L, PRSS33, PSMB8, PTCHD4, PTGER3, PTGER4, PTGFRN, PTGIS, PTGS1, PTH1R, PTN, PTPN3,
PTPN5, PTPRF, PTPRR, PTPRZ1, PURG, PXDC1, PXMP2, PXYLP1, QPCT, RAB11A, RAB11FIP1, RAB27A, RAB30, RAB3B, RAB3C, RAI14, RAMP2, RAP1GAP, RAPGEF2, RAPGEF3, RARG, RASA4, RASGRP3, RASL11B, RB1CC1,
RBL2, RBPJL, RCAN1, RCAN3, RECK, RELB, RFLNA, RFTN1, RFTN2, RFX4, RGCC, RGS3, RGS5, RGS7BP, RHBDF2, RHOB, RHOBTB1, RHOJ, RHOU, RIMS2, RIMS3, RIPK3, RNASE4, RND2, RNF130,
RNF135, RNF182, RNF215, RNF38, ROBO1, ROBO2, ROBO3, RORA, RPS6KA2, RSPO3, RTN1, RTN3, RUSC1, RXRB, RYBP, SACK1G, SAMD11, SAMD14, SAMD5, SATB2, SAV1, SCAND3, SCPEP1, SCRG1, SCUBE1,
SCUBE3, SDC4, SDCBP, SEC14L2, SEC23A, SEC23B, SEMA3A, SEMA3B, SEMA3D, SEMA3F, SEMA4F, SEMA5B, SEMA7A, SEPTIN3, SEPTIN6, SEPTIN8, SERINC1, SERP1, SERPINA5, SERPINB7, SERTAD4, SERTM1, SESTD1, SEZ6L2, SGIP1,
SH3BP2, SH3BP5, SH3D19, SHANK1, SHANK2, SHROOM2, SIPA1L1, SLAIN1, SLC11A2, SLC16A9, SLC1A3, SLC22A15, SLC22A17, SLC26A2, SLC26A6, SLC27A3, SLC35F1, SLC38A1, SLC38A9, SLC39A1, SLC39A10, SLC39A8, SLC40A1, SLC41A1, SLC4A8,
SLC6A15, SLC8A1, SLC9D1, SLFN13, SLIT2, SLIT3, SLITRK6, SMAD6, SMAD7, SMAD9, SMIM10L2B, SMIM13, SMIM14, SMIM29, SMOC2, SMPD1, SNCAIP, SNED1, SNX10, SNX2, SNX7, SOCS3, SORBS1, SORCS3, SOX2,
SOX4, SOX5, SOX9, SPCS2, SPINT2, SPNS1, SPOCK1, SPSB1, SRRM4, SSC4D, ST6GAL2, ST6GALNAC3, ST6GALNAC5, ST8SIA1, ST8SIA6, STAC, STAT2, STAT3, STAT6, STING1, STK32A, STK32B, STMN2, STMN4, STPG1,
STX7, STXBP1, SULT1C4, SUN2, SV2A, SYN3, SYNDIG1, SYT12, SYT13, TAGLN, TAPBP, TAPT1, TBC1D12, TBC1D15, TBC1D9, TBX18, TBX22, TCEA2, TCIRG1, TES, TFAP2A, TFEC, TGFB1I1, TGFB2, TGFBR1,
THAP12, THAP2, THBD, THBS1, THSD7A, TIAM1, TIFA, TIMP2, TIMP3, TLCD3A, TM4SF1, TM7SF3, TMBIM6, TMEM100, TMEM106B, TMEM106C, TMEM132B, TMEM200C, TMEM26, TMEM39A, TMEM59, TMEM74, TMTC2, TNFAIP3, TNFRSF10B,
TNFRSF19, TNKS2, TNMD, TNS3, TOX, TPGS2, TRABD2B, TRAF3, TRANK1, TRIB1, TRIM22, TRIM67, TRIP10, TRNP1, TRPC1, TRPC4, TRPC7, TRPM4, TRPS1, TSC22D1, TSLIG3A, TSPAN18, TSPAN6, TSPOAP1, TTBK1,
TTC5, TUB, TUBG2, TUSC3, TWIST1, TXNDC16, TYMS, TYRO3, UBA7, UBALD2, UBC, UBE2C, UBE2D1, UBE2H, UBE2L6, UBE2QL1, UBL3, UNC45A, UNC5C, UNC93B1, UNKL, UPP1, USH1C, VANGL1, VASN,
VCAM1, VCL, VGLL4, VOPP1, WDFY1, WDR86, WDR91, WIF1, WNK4, WNT16, WNT3A, WNT5B, WNT6, WWC3, WWP2, XPR1, XXYLT1, YAP1, YBX2, YPEL2, YWHAH, ZBBX, ZBTB5, ZFP36, ZFP36L2,
ZFP42, ZIC1, ZIC2, ZIC3, ZIC4, ZIC5, ZMIZ1, ZNF185, ZNF25, ZNF608, ZNF792, ZNF853

Down-regulated or lower (490):
TARS3, XIRP1, RASSF4, SETD7, PI15, EIF2S3, EGLN3, MED12, MYH7B, CREB3L1, ATP1A2, ATP5PB, MAVS, PDCD11, TMEM200A, RPS15A, SLCO3A1, METAP1D, SLN, HEATR1, LINC02798, RPS13, HNRNPD, PROSER1, MRPS25,
BORCS8, MAP4K4, SIAH3, PAFAH2, SUPT6H, TSHZ3, CS, LRRC39, TPT1, JPT1, ZNF555, VDAC2, C2CD3, IGF2, CCT5, CELF2, PPID, GRAMD1B, IFT172, SMPX, PLXNA2, SMARCC1, SRSF3, XPOT, AKAP13,
CSNK2A2, POLR3A, MYOZ2, SHISA2, SPTBN1, MRPL1, PPARGC1B, CSRP3, KY, FXR1, NEXN, TMEM131L, RPS4X, BCAS1, RIOX2, FKBP3, RPS4Y1, WWTR1, RAPH1, RPL27A, METAP2, EIF3H, RPL4, NT5C2, EIF3M,
ZNF239, FARSB, GNG5, ZNF587B, DCLK1, IGF2BP1, ABCA8, TBC1D1, LRRFIP1, ARL4A, WARS1, PTRH2, PRKAG3, GIT2, GABRR1, MRPL45, HSPA9, RPL10A, ANK2, GARIN1A, FRMPD1, NOL9, RSL1D1, SLC5A1, ALPL,
MYH3, SRGAP1, SYNPO2L, COA4, FLVCR2, ABRAXAS1, SYTL3, TRA2B, NBPF14, DDX27, PLPP3, TBX15, TEAD4, YBX1, SHROOM3, RPL12, ESRP1, TACC2, F13A1, SBK2, SLC10A1, HSPA8, SGPP2, ANAPC7, OAS1,
TTYH2, AKAP6, LRTM1, TNIK, SFPQ, KLF5, PITRM1, WDR44, UTP11, OLA1, NIBAN1, RPS18, KIAA1549, BCL2L11, SVIL, ZC3HAV1L, RIPOR2, SPARCL1, MRPL15, IFI44L, TAF15, CSDE1, DNAJC5, UGP2, SLC7A7,
TMEM182, EPDR1, KIF13B, CTDSPL, RD3, TFCP2, MMP12, NUDT13, TOMM20, CHD4, UTP14A, TPM3, PRUNE2, GCSAM, NPIPB3, PPME1, ADSL, PDE4DIP, ABL2, RPL38, SLC6A17, PTPN21, DGCR8, GRPEL1, SAFB2,
GTF3A, THG1L, ARRDC4, PHKG1, PPP1R7, NAP1L1, AVIL, PRKCA, SYNPO2, SELPLG, PRDX1, NOP14, PPA1, TBX3, ZMYND8, ZNF70, MYO18B, ATF5, ANTXR2, SPTAN1, ZNF556, LRIG1, UGGT1, PER2, ATP2B1,
RPL7A, TNNT2, LRPPRC, RBM20, HUWE1, VAPB, USP13, PACSIN1, TIMM8A, BIN1, ZNF586, HEY2, MAT2A, FABP3, HIVEP3, BRPF3, RBFA, MRAS, RBM3, HIVEP2, MYOZ1, PIK3R1, MAP2K1, METAP1, GPAT3,
EIF2A, RNF115, POLR1D, HNRNPM, STS, ACACA, ARHGEF2, RPS26, ARHGAP9, SOCS4, ECPAS, LMO7, VAMP1, TMEM97, USP6, AGL, LARP4B, HRC, HEYL, HS6ST2, RPL6, ZBTB40, SRSF6, PRLR, MYC,
SRSF5, LRBA, GMPR, KCNJ6, FERMT1, RPS25, AKAIN1, AKR1C2, STIM2, ACTN2, KIF1B, PITX2, POLR2B, COL14A1, BCL2L2, ATP1A4, MDM4, UXT, SSH2, NOP58, MYL4, EIF3D, TCAF2, NAV2, ESYT3,
SMYD2, MYH2, PUS7, RPL17-C18orf32, IARS1, NCOA5, SLC8A3, SMAD3, STYXL2, RPF2, ZNF106, NAV3, TNNT1, RPS24, GPATCH4, H3C7, BEST3, RPL21, RBM19, MDN1, SFRP4, OSBPL3, POLR1A, RPL5, MYL6B,
BTN3A3, MFAP5, KARS1, ITGAD, NACA, JAM3, EPB41L3, NCAM1, DYSF, CYP20A1, RELL1, GSG1, SEPTIN4, STARD13, DCAF6, POLR3B, MTURN, AKAP1, SPON1, MYPN, PDGFRL, EML1, SRSF1, RPAIN, EEF1G,
AREG, CHRNA1, NES, RPUSD4, TNNT3, FMNL3, DNAJC7, PMPCB, GRB10, SRGAP2, NCOA1, ITIH2, STK31, CXCL10, SERBP1, THOC5, MAMLD1, ASB5, MTHFD1, PSEN2, MMAB, ENDOD1, ADI1, MRTO4, MAMDC2,
ATP2A2, PRDX5, CHD3, INHBE, ZNF589, ZNF622, NFYA, HIF1AN, LSP1, DHX9, REEP1, HSPD1, GAS7, FBXO10, NOP56, RTN4, CYB5R1, SEL1L3, ITGA6, PCBD2, PARD3, PLXNC1, BCCIP, IPO5, DES,
TMT1B, PNO1, JAM2, PABPC4, ACIN1, LDLRAD3, C4orf54, RPS6, ZNF280B, NBPF1, RPL11, TSEN2, SGCD, DOCK9, OR6B1, GGA2, RASSF3, FAM177B, KLHL41, CAPN3, UBE4B, OSBPL6, ZBTB7C, TDRD1, SPRYD4,
WDR3, NIFK, RNF125, TPM2, PLCE1, LHX4, RPL19, ASB1, CD34, FUS, JAML, NHSL1, HSP90AB1, LHFPL2, LMOD2, EIF4EBP2, ZEB2, CYYR1, POLR2J3, WDR12, S100A4, AKR1C1, SLC15A2, TCEA3, ALPK3,
NSMAF, EMP2, ANKRD44, AHNAK2, NCBP1, MTERF2, GNL3L, THBS2, RBP1, C1QBP, NRK, PABPC1, EEF1B2, SOAT1, VTA1, MRRF, C3orf52, RUVBL1, CARNS1, MYOM1, SRSF2, TBC1D8, TSR1, COL6A3, UBE2G2,
NDUFB9, TMOD1, NPM1, COL3A1, TRIM72, TUBB6, PRPF8, RNF144B, NPEPPS, CD247, DCHS2, DIP2B, DUSP4, SERPINF2, PSAT1, NAT10, PDLIM3, ARL17B, LTV1, RPS27A, STRIT1, IGDCC4, RPL14, TPD52L1, C10orf71,
ECHS1, DRP2, CFL2, FREM2, DAPK2, COA7, RPL23, RNF144A, ZBTB18, FRY, RASSF2, POLR1E, FBXW7, SH3KBP1, CDV3
